CRCGN014_HEPG2_3H:B23
Homo sapiens, Harmonizome dataset Carcinogenome Chemical Perturbation Carcinogenicity Signatures

pregnenolone 21.26 um perturbation at 3 h in HEPG2 (Carcinogenome)

Set type: small molecule perturbation
Association: gene-small molecule perturbation associations by differential expression of gene following small molecule perturbation
Measurement: gene expression by L1000 assay

Increased expression (24):
CXCL2, NUDT9, PPARG, PNKP, EPHB2, SSBP2, BACE2, IKBKE, MAP7, TIAM1, GATA3, CYCS, GPER1, TIMM17B, UBR7, SAA2, PLA2G2A, KIF20A, SMARCD2, ICAM1, SFTPB, CCNF, CSF3, CXCL3

Decreased expression (17):
- OXA1L (OXA1L mitochondrial inner membrane insertase)
- IARS2 (isoleucyl-tRNA synthetase 2, mitochondrial)
- C2CD5 (C2 calcium dependent domain containing 5)
- CASP7 (caspase 7)
- CCNB2 (cyclin B2)
- ZNF586 (zinc finger protein 586)
- DHRS7 (dehydrogenase/reductase 7)
- RAI14 (retinoic acid induced 14)
- ST6GALNAC2 (ST6 N-acetylgalactosaminide alpha-2,6-sialyltransferase 2)
- LOC124907782 (dual specificity protein phosphatase 22)
- CDC25B (cell division cycle 25B)
- HLA-DMA (major histocompatibility complex, class II, DM alpha)
- CSK (C-terminal Src kinase)
- DCK (deoxycytidine kinase)
- DNAJC15 (DnaJ heat shock protein family (Hsp40) member C15)
- HMGCR (3-hydroxy-3-methylglutaryl-CoA reductase)
- RGS2 (regulator of G protein signaling 2)
